Organism: Homo sapiens
Source: Harmonizome dataset Carcinogenome Chemical Perturbation Carcinogenicity Signatures
Set type: small molecule perturbation
Association: gene-small molecule perturbation associations by differential expression of gene following small molecule perturbation
Measurement: gene expression by L1000 assay

Increased expression (18):
RAB11FIP2, SPAG4, ABHD6, RELB, MAMLD1, HOXA5, TBPL1, TXNRD1, NFKB1, PRKCH, ARID5B, MMP1, TCFL5, NOSIP, B4GAT1, OTUD3, CLCC1, EXOSC9

Decreased expression (24):
KRT14, CCNB1, NT5DC2, GRN, S100A8, CNDP2, TUBA4A, MAPKAPK3, PSMG1, SPAG7, UBE3C, CNKSR1, RAB11FIP1, ANXA8L1, SDC1, NAGK, TKT, TMEM40, ILK, MSMO1, RAB25, PPP2R5E, CYB5A, PIK3C2B

Gene list: CRCGN017_MCF10A.TP53.M_24H:B08
5,7-dichloro-4-(4-fluorophenoxy)quinoline 34.3 um perturbation at 24 h in MCF10A.TP53.M (Carcinogenome)
